GPR142 knockdown 96h HA1E
Homo sapiens, Enrichr library L1000 Kinase and GPCR Perturbations

Set type: genes differentially expressed after knockdown, knockout, mutation or overexpression of the named gene
Resource: https://clue.io/

Up-regulated or higher (300):
ACTR1B, ADAMTS20, ADGRB2, ADGRG3, ADNP, ADTRP, AGBL3, AGPAT1, ALB, ALDOAP2, ALDOB, ALLC, ALX3, ANKH, ANKRD36BP2, APP, ASB4, ASMT, ASPHD1, ATP10D, ATP1B4, ATXN7L3B, B4GALT3, BAZ2B, BCL9,
BRINP2, BTF3P11, BTG4, CABIN1, CAMP, CASS4, CCDC88A, CCL25, CD22, CDH3, CDHR2, CDIP1, CDK2, CDKL1, CDKL5, CDKN1A, CDY1, CELA2A, CERS4, CFAP43, CFB, CHAT, CHIC2, CHM, CILK1,
CLCN2, CLK3, CLUL1, CNOT4, CNTN5, COG7, COQ4, CPA1, CPA2, CST3, CYLC1, CYP2C19, DBF4B, DCP2, DDX41, DGCR6L, DHRS11, DKFZP434C153, DLX6, DMD, DNAJC22, DOCK3, DPP3, DYM, EGFL6,
ELSPBP1, EPHA1, ERC2-IT1, FAM13C, FAM163A, FAM204A, FBN2, FBXO40, FCRL2, FKBPL, FLJ11292, FLJ13224, FLJ21369, FLJ42627, FNDC3A, FOXK2, FOXL1, FRMPD1, FRS3, FZD9, GAB2, GAGE1, GATB, GLP1R, GNAZ,
GOLIM4, GPHN, GPR22, GPR27, GPR75, GRINA, GSN-AS1, GSTO1, GTF2A1, H1-4, H1-5, H3-4, HDHD5, HECTD3, HES2, HIF3A, HMGB2, HOXA4, HTR3B, HTR7, ID2, IHH, IL11RA, IL26, IL3,
IRF2BP1, ISOC1, ITFG2, ITIH4, KCNJ13, KCNQ1, KIF1C, KIF4A, KRT81, KRT85, LOC100131298, LOC100131510, LOC157562, LOC1720, LOC282997, LOC51145, LPAL2, LPAR2, LRP12, LRRC3, LRRC37BP1, LSR, LYRM1, LYST, MADCAM1,
MAGEB4, MAGIX, MAT1A, MCF2L, MED12, MED14, MED31, MEP1B, MLF2, MLNR, MMP8, MOGAT2, MOGS, MTNR1A, MUS81, MUSK, MYH2, MYL5, MYO15A, MYO15B, MYOM1, NAA40, NACA, NACA2, NAG18,
NEB, NEK1, NHERF2, NKX6-1, NPY2R, OPRM1, OR10C1, OR10H1, OR1F2P, OR2B6, OR2S2, OSGEP, OXLD1, P2RX3, PCBP2, PCNX2, PCYT1B, PDC, PDE12, PDE1C, PELI2, PISD, PNLIP, PNLIPRP2, POGLUT1,
POTEKP, PPIAL4A, PPP1R3A, PPY, PRKAG2, PRKD3, PSG11, PTH, PTTG2, R3HDM2, RAB26, RAP1A, RASGRP2, RBP3, REL, RHD, RNF208, RNF24, RNF31, RNF34, RORC, RPL27, RPL9, RPS28, RPS3A,
S100A1, SAGE1, SCN11A, SESN1, SFXN3, SHANK2, SHBG, SHC1, SIGLEC15, SIGLEC5, SIK1, SLC25A10, SLC25A22, SLC25A46, SLC45A2, SMG7, SNAPC4, SNED1, SNHG3, SOS2, SPATA2L, SPG7, SPRING1, STAG3L1, STEAP1,
STK10, STX6, SULT1A1, SUPT7L, SYNGR4, SZT2, TAPT1, TBC1D10B, TBC1D22A, TBX1, TBX2, TES, TGIF1, THRB, THTPA, TMT1A, TMX4, TOP3B, TPT1, TREH, TRIP11, TRMT1, TRMT44, TSPAN2, TTC21B,
TTLL5, TUBG2, UBR5, UCP3, UQCRH, UTS2, VHL, VILL, VN1R1, VPS52, VPS53, WARS2, WDR41, ZCCHC14, ZNF136, ZNF16, ZNF254, ZNF355P, ZNF391, ZNF407, ZNF41, ZNF467, ZNF614, ZNF75D, ZXDB

Down-regulated or lower (300):
AAGAB, AASDHPPT, ABCG4, ACHE, ACSM1, ACSM3, ADAMTS2, ADSL, AFM, AGO1, AIMP1, ALG8, ALKBH4, AMMECR1, ANKRD34C, AP4S1, APBA1, APOBEC3G, APOL2, APOL6, ARHGEF26, ARL8B, ARMC7, ARMC8, ARMH3,
ARPP19, ATP1B1, ATR, BBS1, BBS7, BCAS4, BCL2L11, BLZF1, BMAL2, BTK, C1orf116, C1R, CACNA1B, CAV3, CCDC134, CCN1, CDC40, CDK1, CDK5R1, CDKN2B, CHML, CHRDL1, CHRNB1, CLPP, CMKLR1,
COL4A3, COLEC11, COPS4, COPS6, CRCP, CRYGC, CRYGD, CSE1L, CTAGE9, CUEDC2, CXCR6, CYLD, DARS2, DBI, DCTN6, DDX18, DDX19A, DDX27, DDX28, DDX5, DESI1, DGKE, DHX29, DKC1, DLG1,
DOCK9, DPYSL4, DVL2, EFCAB6, ELL, ENPP4, EPHX3, ERAL1, EXOSC2, FAM114A2, FAM149B1, FAM174C, FAM66D, FASLG, FEV, FGB, FGF6, FKBP4, FSTL1, FTH1P5, GAS2L1, GCNT2, GEMIN2, GGCT, GINS4,
GLI1, GLRX3, GNPTAB, GNRH2, GP5, GP6, GPATCH4, GPR107, GPR45, GREM2, HACD3, HCG4, HERC6, HGD, HGH1, HLA-C, HLA-DMA, HMGXB3, HOXB3, HPF1, IFI6, IGH, IGLV6-57, IKZF4, IL2RA,
INPP4A, INPP5K, IRF4, IRS4, IST1, ITGB1, JAK3, KANK3, KCNA3, KCNAB2, KCNC2, KCNC3, KCTD2, KHDC1L, KIF20B, KLK12, KRIT1, KRT24, KRT32, KSR1, LAMA1, LARS2, LAS1L, LAX1, LGALS1,
LHB, LIG3, LILRB4, LIME1, LINC00312, LLGL2, LOC220594, LRCH3, LRP1, LRTM1, MACO1, MAGEH1, MAP3K9, MBD3, ME3, MINDY2, MIOS, MORF4L1, MRPL28, MRPL49, MRPS18C, MTMR12, MTMR14, N4BP2L2-IT2, NAGA,
NDUFA8, NDUFS1, NIN, NIP7, NLE1, NME1, NOL6, NOP56, NOS2, NPC1, NPHP1, NSL1, OAZ3, OSBP, PADI1, PAQR5, PARPBP, PAX3, PAX9, PDE3A, PDHB, PDPN, PFDN1, PGM5, PHF8,
PIN1, PIN1P1, PIWIL1, PLA2G3, POLRMT, POMT1, PON1, POU6F1, PPFIA3, PPIB, PPP2R1B, PPP4R3B, PRKD1, PRODH2, PRSS53, PSMD11, PSMD5, PTCH1, PUM3, PWP1, RAD51, RAD51D, RAI2, RBM34, RECK,
RPL13P5, RRP7A, RTEL1, RTN4, SBSPON, SCD, SCEL, SCN7A, SDF2, SENP7, SH2D1A, SHPK, SIM1, SLC18A1, SLC25A16, SLC2A2, SLC35C1, SLC44A1, SLC6A6, SLCO1B3, SMAD9, SMC2, SMG9, SNU13, SOX1,
SPC25, SSBP1, SSTR1, ST3GAL4, STAT5B, STK38, STRADA, STX2, SULT4A1, TDRD7, TEX261, TGM3, TIPIN, TM4SF1, TMA7, TMEM109, TMEM222, TMEM238L, TMEM50A, TMF1, TOMM40, TRAP1, TRIP4, TUBB3, TUBD1,
TUSC2, UBA3, UBE2L3, UBL4A, UMPS, URB2, UTP18, VCAN, VSIG10, VWA7, VWA8, WASL, WDR59, WIPI2, WIZ, YBX3, YOD1, ZBTB6, ZDHHC6, ZFP64, ZMYM1, ZNF174, ZNF185, ZNF234, ZWILCH
